Organism: Homo sapiens
Source: Enrichr library LINCS L1000 Chem Pert
Set type: genes differentially expressed after treatment with a drug or compound
Resource: https://clue.io/

Up-regulated or higher (13):
CALCRL, BBIP1, PATZ1, IL16, CLN5, ECD, OXA1L, OR10J1, AK2, DHX9, FRMPD1, USP14, AMZ2

Down-regulated or lower (9):
ACTN2 CEP85 DDX31 HUS1 HYOU1 JPT2 SMAD3 TBC1D1 URI1

Gene list: CPC005 MCF7 6H-calcipotriol-10.0
